Organism: Homo sapiens
Source: Harmonizome dataset CM4AI KOLF21J CRISPRi Gene Perturbation Atlas
Set type: gene perturbation
Association: gene-gene perturbation associations by differential expression of gene A following perturbation of gene B
Measurement: gene expression by RNA-seq

Increased expression (274):
FER1L6 PRELP TRIM15 RAX PDYN SLC35G5 AZGP1 SH2D7 GJB5 KCNJ4 TYRP1 MANSC4 SLC30A2 PRICKLE4 SPINK6 HRH1 INHBC LILRA6 MYO7B PLEK NKAPL CHADL SLC6A1 SLC26A4 SIGLECL1
LIPN IGFL3 ADH1A SFXN3 MRC1 UBE2NL TMC2 MYL4 HIC1 CHRNA10 TMEM132C PNLDC1 EPHB3 TLDC2 TPRX1 GRM6 ATOH8 FAM216B GPR25 TAL2 MYOM3 UBE2U ADAMTSL5 CACNG1 RPL3L
C1orf141 LRRIQ4 MISP SETSIP OXT CHTF8 DRC5 MCHR1 ST6GALNAC2 CLDN18 CLDN16 CC2D1B PNLIPRP2 PNLIPRP1 MLN KLHDC7B TMPRSS4 ACSL5 PROZ BGN GIPC3 PPIAL4H H2AB2 KIF1C-AS1 ACP7
SERTM2 LHFPL7 EZHIP UBE2L5 CFAP206 SLURP2 CCDC9B CES4A ZNF441 TSPAN1 ADGRG1 TLR1 SCRT1 LRIT3 FCGR2A TUBA3E PCDHB11 OASL PCDHA7 RS1 OR2A25 SPDYE6 PLEKHD1 CDKN2A LY6K
ZNF705D ARL14EPL CNTN6 PRG3 ACE2 ROPN1 GDF9 PGA5 C9 SASH3 SBSN FPR3 LRRC46 PEBP4 CCDC27 EVPLL BCO1 IL19 SEC14L3 TEX19 CHI3L2 COL17A1 ZCCHC12 P2RX2 EGR2
SLC11A1 FBP1 GOLGA6A ABCG8 TESPA1 DQX1 CRYBB3 CTAGE4 GLOD5 CYP2A6 LRRIQ3 KLHL41 IGFALS WFDC6 ERVV-1 EPGN SST DAPL1 LYPD5 MOBP ORM2 OR13G1 POU4F1 CITED1 KCNA5
KCNA7 CXorf58 SFTA2 GOLGA8N PRTN3 GPR61 NT5C1B PRPH CHRNA1 SAMD5 PRR35 ZC3H12D EPHA5 RBM24 LRRC43 PIP GSTA1 NTN5 VAV1 GALNTL5 LRCOL1 KRTAP13-4 RGPD5 TEX36 HTR4
C10orf90 C4BPB CLCNKB IL10RA BIN2 PRSS55 SLFN12L CGA SLC51B PIK3R6 APOL3 CALML6 NUTM2A SPRN CIDEC RDH16 PITX3 ISLR2 ASCL1 NLRP6 MCIDAS CLNK KRT15 MMP3 ANXA1
CEACAM16 TAS2R46 KCNK10 MYH11 ARMC5 GNG8 GFOD1 XKR5 TMEM267 PDE10A NSUN3 REC8 TEX46 EFCAB5 NOSTRIN ABLIM2 NPY ADCY8 HMGCL CCDC13 TNFRSF11A NPTN NFIB TAF1 RHBDL2
CLK1 ZDHHC15 IFT57 DUOX1 PSTK PRR7 SNRK ZYX C1QTNF3 PLCB4 PRELID2 RNF20 NUDCD1 RASSF4 ARHGEF11 NSMCE2 DOCK4 ILKAP REEP1 MTF2 BLCAP NAV2 ZNRD2 RNF121 IRF1
UTP25 PTPRM BORCS7 PDE9A CTSL H4C8 PRSS27 CCDC175 CD200R1L LRRC37A PAG1 ITGA4 ELAVL3 PRODH KCNJ2 CDH22 ZNF2 MRPS34 CCPG1 ZNF577 GNAI1 MTSS2 ERVMER34-1 DERL1

Decreased expression (132):
- SPMIP8 (sperm microtubule inner protein 8)
- BTLA (B and T lymphocyte associated)
- TNFSF15 (TNF superfamily member 15)
- SH2D6 (SH2 domain containing 6)
- DUSP15 (dual specificity phosphatase 15)
- C19orf67 (chromosome 19 open reading frame 67)
- FSD2 (fibronectin type III and SPRY domain containing 2)
- NFIX (nuclear factor I X)
- CD164L2 (CD164 molecule like 2)
- CRYGN (crystallin gamma N)
- THSD1 (thrombospondin type 1 domain containing 1)
- PODNL1 (podocan like 1)
- CDCP2 (CUB domain containing protein 2)
- PPP1R3C (protein phosphatase 1 regulatory subunit 3C)
- MAPK8IP2 (mitogen-activated protein kinase 8 interacting protein 2)
- BTC (betacellulin)
- ECSIT (ECSIT signaling integrator)
- CCDC194 (coiled-coil domain containing 194)
- C1QTNF12 (C1q and TNF related 12)
- ALX4 (ALX homeobox 4)
- LDB3 (LIM domain binding 3)
- PLCZ1 (phospholipase C zeta 1)
- F5 (coagulation factor V)
- GDF5 (growth differentiation factor 5)
- S100B (S100 calcium binding protein B)
- FAM240C (family with sequence similarity 240 member C)
- FAM43B (family with sequence similarity 43 member B)
- C5orf58 (chromosome 5 open reading frame 58)
- SYCP1 (synaptonemal complex protein 1)
- HRH4 (histamine receptor H4)
- PLEKHG7 (pleckstrin homology and RhoGEF domain containing G7)
- CACNA2D4 (calcium voltage-gated channel auxiliary subunit alpha2delta 4)
- TMEM139 (transmembrane protein 139)
- JSRP1 (junctional sarcoplasmic reticulum protein 1)
- KLF1 (KLF transcription factor 1)
- CASQ1 (calsequestrin 1)
- SLC47A2 (solute carrier family 47 member 2)
- SDS (serine dehydratase)
- CHST1 (carbohydrate sulfotransferase 1)
- VWA3A (von Willebrand factor A domain containing 3A)
- TMED6 (transmembrane p24 trafficking protein 6)
- THBD (thrombomodulin)
- MOG (myelin oligodendrocyte glycoprotein)
- VSTM1 (V-set and transmembrane domain containing 1)
- CLC (Charcot-Leyden crystal galectin)
- PLAU (plasminogen activator, urokinase)
- CLTRN (collectrin, amino acid transport regulator)
- FAM47E (family with sequence similarity 47 member E)
- NPIPB6 (nuclear pore complex interacting protein family member B6)
- NCAPG (non-SMC condensin I complex subunit G)
- ZNF618 (zinc finger protein 618)
- TMEM65 (transmembrane protein 65)
- RNASEH2A (ribonuclease H2 subunit A)
- GPD1L (glycerol-3-phosphate dehydrogenase 1 like)
- ADAM28 (ADAM metallopeptidase domain 28)
- SORCS3 (sortilin related VPS10 domain containing receptor 3)
- ALG14 (ALG14 UDP-N-acetylglucosaminyltransferase subunit)
- AFTPH (aftiphilin)
- POGLUT2 (protein O-glucosyltransferase 2)
- TMEM170A (transmembrane protein 170A)
- LEAP2 (liver enriched antimicrobial peptide 2)
- HPCA (hippocalcin)
- RNF139 (ring finger protein 139)
- FGD6 (FYVE, RhoGEF and PH domain containing 6)
- PRXL2A (peroxiredoxin like 2A)
- MEIS3 (Meis homeobox 3)
- SCHIP1 (schwannomin interacting protein 1)
- CEBPB (CCAAT enhancer binding protein beta)
- TLCD4 (TLC domain containing 4)
- ARHGEF18 (Rho/Rac guanine nucleotide exchange factor 18)
- KIF9 (kinesin family member 9)
- SLC19A3 (solute carrier family 19 member 3)
- FAR2 (fatty acyl-CoA reductase 2)
- SNX15 (sorting nexin 15)
- RNF11 (ring finger protein 11)
- ADA (adenosine deaminase)
- ACOXL (acyl-CoA oxidase like)
- EXOC5 (exocyst complex component 5)
- SLC39A3 (solute carrier family 39 member 3)
- EEF1G (eukaryotic translation elongation factor 1 gamma)
- LCN2 (lipocalin 2)
- KLRB1 (killer cell lectin like receptor B1)
- ZNF469 (zinc finger protein 469)
- PNRC2 (proline rich nuclear receptor coactivator 2)
- SNX24 (sorting nexin 24)
- CDKN3 (cyclin dependent kinase inhibitor 3)
- POLR1H (RNA polymerase I subunit H)
- POLR2H (RNA polymerase II, I and III subunit H)
- RIOX2 (ribosomal oxygenase 2)
- SGCZ (sarcoglycan zeta)
- XKR9 (XK related 9)
- CCDC163 (CCDC163 homolog)
- ABCB5 (ATP binding cassette subfamily B member 5)
- CUL5 (cullin 5)
- TMEM98 (transmembrane protein 98)
- INO80C (INO80 complex subunit C)
- RAB39A (RAB39A, member RAS oncogene family)
- SYNJ1 (synaptojanin 1)
- CCDC38 (coiled-coil domain containing 38)
- KRTDAP (keratinocyte differentiation associated protein)
- TNFRSF10B (TNF receptor superfamily member 10b)
- SC5D (sterol-C5-desaturase)
- DMXL1 (Dmx like 1)
- ZNF235 (zinc finger protein 235)
- PLPPR2 (phospholipid phosphatase related 2)
- TFE3 (transcription factor binding to IGHM enhancer 3)
- ANKRD46 (ankyrin repeat domain 46)
- PIMREG (PICALM interacting mitotic regulator)
- RHOBTB1 (Rho related BTB domain containing 1)
- DNAH9 (dynein axonemal heavy chain 9)
- MRTFA (myocardin related transcription factor A)
- HPS4 (HPS4 biogenesis of lysosomal organelles complex 3 subunit 2)
- C3orf38 (chromosome 3 open reading frame 38)
- SLC25A4 (solute carrier family 25 member 4)
- LNX1 (ligand of numb-protein X 1)
- YBX1 (Y-box binding protein 1)
- MARCHF6 (membrane associated ring-CH-type finger 6)
- PRKCG (protein kinase C gamma)
- RECQL (RecQ like helicase)
- PIM2 (Pim-2 proto-oncogene, serine/threonine kinase)
- RPL34 (ribosomal protein L34)
- SGTA (small glutamine rich tetratricopeptide repeat co-chaperone alpha)
- RAB4B (RAB4B, member RAS oncogene family)
- HS3ST4 (heparan sulfate-glucosamine 3-sulfotransferase 4)
- RPS15 (ribosomal protein S15)
- MED19 (mediator complex subunit 19)
- SDF2 (stromal cell derived factor 2)
- FKBP1A (FKBP prolyl isomerase 1A)
- ZNF681 (zinc finger protein 681)
- RNPC3 (RNA binding region (RNP1, RRM) containing 3)
- SLC25A37 (solute carrier family 25 member 37)
- TCEAL9 (transcription elongation factor A like 9)

Set: HLF
hepatic leukemia factor. This gene encodes a member of the proline and acidic-rich (PAR) protein family, a subset of the bZIP transcription factors. The encoded protein forms homodimers or heterodimers with other PAR family members and binds sequence-specific promoter elements to activate transcription. Chromosomal translocations fusing portions of this gene with the E2A gene cause a subset of childhood B-lineage acute lymphoid leukemias. Alternatively spliced transcript variants have been described, but their biological validity has not been determined. [provided by RefSeq, Jul 2008] (NCBI Entrez Gene Database, 3131)
